Goserelin (acetate)_NCI-H2347
Homo sapiens, Harmonizome dataset Tahoe Therapeutics Tahoe 100M Perturbation Atlas

Goserelin (acetate) perturbation in NCI-H2347 cell line (Tahoe Therapeutics)

Set type: drug perturbation
Association: gene-drug perturbation associations by differential expression of gene following drug perturbation
Measurement: gene expression by RNA-seq

Increased expression (100):
ITGA2, NPM1, LAMB3, APLP2, LAMC2, MYH9, HNRNPA2B1, TMF1, HSP90AB1, RPS3, RBM25, HSPA8, DSPP, PRRC2C, FTL, MSN, TPM3, CTSB, GOLGA4, HNRNPH1, MYL6, HNRNPU, KTN1, EIF4G2, EZR,
LMO7, GOLGB1, EIF3A, RPL14, PPP1R15A, RPS6, MDM2, CTNNB1, RSRC2, TPR, BRD2, RPS2, DCBLD2, IFI27, TAPBP, CALM2, SDC4, RND3, EIF4A2, TMED9, RPS12, TRIO, BNIP3L, CHD1, ARRDC3,
ABL2, HMGB2, CALM1, TMA7, MT2A, RBM39, SET, DNAJC5, PNN, TXNIP, DSCAM, YTHDC1, MACC1, AKAP13, VGLL3, BHLHE40, STAT1, CENPF, ELL2, IFI6, FAM107B, PTMA, NAP1L1, CNBP, HNRNPDL,
KIF5B, UBR5, RPS8, EEF1G, VMP1, ANXA1, PPP2R2A, HNRNPA1, HNRNPC, RB1CC1, TAX1BP1, PLOD2, PLAUR, BDP1, ZNF148, SERINC1, TRA2A, DUSP10, YBX3, DST, MACF1, CTSS, LUC7L3, TMEM263, AFDN

Decreased expression (100):
GAPDH FN1 ERO1A HMGA1 TMSB10 LPP S100A6 CCND1 GRB10 RPLP1 GNAS ARF1 TMEM123 NPEPPS RBPJ S100A10 PKM KRT7 TPT1 FUT8 CTSD TSC22D2 PLAU RPS24 F3
RPLP0 GNB1 MBOAT2 TKT PDLIM5 RPS25 MRPS6 ZSWIM6 ALCAM NFKBIA ACTG1 TBL1XR1 RPL8 LMAN1 MXD1 YWHAZ FBXO34 MKLN1 RPL27A ITGA3 P4HB MICAL3 PHLDA1 PARP14 ANXA2
STRN3 LY6E ZFAND3 RNF213 VDAC1 PGK1 FTH1 RHOA PAG1 SSBP2 LDHA TM4SF1 ZNF207 SLC25A36 SLC38A1 OSBPL3 CASK FNDC3B WASF2 LOC112694756 RPL28 ARHGAP20 PABPC1 RPS23 RPS5
WARS1 NAV2 PPDPF PRRC1 NPC2 SPINT2 EEF2 UBC SEC24D ICAM1 LGALS3 QKI CRABP2 RPL30 ARHGEF3 ADAM9 LIMCH1 CD2AP RPS20 RPS16 RPS15 FLNC IRF9 OAS2 PTPRJ
